FOXD4L6 SIRNA MDAMB231 HUMAN GSE79586 RNASEQ DOWN
Homo sapiens, ChEA3 benchmark signatures

Content: genes that go down after a single transcription factor is knocked out, knocked down or overexpressed (GEO study)

Genes (275):
ACTN4, ADD3, ADIPOR2, AGRN, AHCY, AHNAK, AMOTL1, ANKRD1, ANKRD28, ANLN, ANP32E, APLP2, APP, ARHGAP11A, ARHGAP29, ARL6IP1, ARPC5, ASPM, ATAD2, ATF6B, ATP1A1, ATP5F1B, AZIN1, BCAT1, BMP4,
BUB3, CAV1, CAV2, CBX1, CBX3, CBX5, CCDC80, CCND1, CD164, CD55, CD99L2, CDC42BPA, CDC50A, CDCA7L, CDK1, CELF1, CEMIP, CENPF, CHST15, CLDND1, CLIC4, CNN3, COL12A1, COL8A1, CRIM1,
CUL4B, CYBRD1, DEK, DERL1, DHFR, DKK1, DSP, DST, DUSP4, DUSP6, DYNC1H1, ECT2, EDIL3, EEF1A1, EEF1G, EEF2, EFEMP1, EHBP1, ELAVL1, ENC1, ENPP1, FAM107B, FAM91A1, FAT1, FAT4,
FLOT1, FN1, FUS, GANAB, GLO1, GMFB, GNA12, GNG12, GPRC5A, GRN, H2AZ1, H2AZ2, H3-3A, HIF1A, HMGB1, HMGB3, HMGN2, HNRNPA0, HNRNPA1, HNRNPA2B1, HNRNPH1, HNRNPR, HP1BP3, HSD17B11, HSP90AA1,
HSP90B1, HSPG2, HUWE1, IDS, IGFBP7, ILF3, INPPL1, KIF2C, KMT2A, LAMP1, LBR, LIMCH1, LMNB2, LNPEP, LPCAT1, LRRK1, MACF1, MAGT1, MAPRE1, MCM3, MCM4, MCM7, MED14, MKI67, MLEC,
MLLT1, MORF4L2, MT-ATP6, MT-CO1, MT-CO2, MT-CO3, MT-CYB, MT-ND1, MT-ND2, MT-ND3, MT-ND4, MT-ND4L, MT-ND5, MTCL2, MTPN, MTRNR2L12, MYLK, MYOF, NAP1L1, NAP1L4, NBPF14, NCAPG2, NEK7, NEMP1, NPC2,
NR2F2, NSD2, NUCLEOLIN, NUP107, NUP205, OAZ1, OGFRL1, OSBPL3, OSBPL8, PACS1, PAICS, PAK2, PBRM1, PCBP2, PCNA, PDGFC, PDLIM5, PHLDA1, PLBD2, PMAIP1, POLR2B, PPME1, PPP1CC, PRKDC, PRRC2A,
PRRC2B, PTMA, PTP4A1, PTPN14, PTPRF, PTPRG, PTPRM, QSER1, RAD21, RAN, RHOBTB3, RORA, RPL10A, RPL11, RPL12, RPL13A, RPL15, RPL21, RPL22, RPL26, RPL27A, RPL3, RPL30, RPL36AL, RPL37,
RPL6, RPL7, RPL7A, RPL8, RPL9P8, RPLP0, RPS10, RPS17, RPS18, RPS23, RPS24, RPS25, RPS27, RPS27A, RPS3, RPS3A, RPS4X, RPS6, RPS8, RPSA, RRM1, RRM2, RUNX1, S100A6, SDC4,
SEC14L1, SERF2, SERINC3, SGCB, SH3PXD2A, SLC25A24, SLC7A1, SMAD3, SMC4, SMG1, SOX4, SPINT2, SPTBN1, STMN1, SUMO3, SUPT16H, SURF4, SYNE2, TACSTD2, TARS1, TEAD1, TFDP1, TGFB2, TGOLN2, THBS1,
TJP1, TMED2, TMEM123, TMEM245, TMPO, TMSB4X, TNS3, TOMM20, TOP2A, TPX2, TRIO, TUBA1B, TWSG1, TXNIP, TXNRD1, TYMS, UBE3C, UBR4, UHMK1, UHRF1, XPO1, XPO5, XRCC5, ZC3H11A, ZNF395
